Based E15 Β1-Integrin-Cko Lenses GSE77188 1
Mus musculus, Enrichr library RNAseq Automatic GEO Signatures Mouse

Study: GSE77188
Set type: genes differentially expressed between conditions of a GEO RNA-seq study

Up-regulated or higher (250):
Aatk, Abca2, Adrm1b, Agmo, Ahnak, Alkbh5, Amd2, Anxa2, Anxa6, Por, Arhgap4, Arhgef28, Armc5, Atf5, Atn1, Atp10d, Atp6v0c-ps2, AW822252, Basp1, BC024978, Bcl2, Bend6, Bhlhe41, Bmal2, C1qtnf1,
Calb1, Camk2a, Capza1-ps1, Cbarp, Cbx4, Cbx6, Cdk15, Chn2, Chpt1, Chst2, Clip3, Cltb, Comt, Cox5b, Cox7c-ps1, Cpne7, Ctcfl, Cxcr2, Cyp11a1, D630045J12Rik, Ddrgk1, Dennd5b, Dhrs4, Dnm2, Dpysl2,
Drc1, Drc11, Dusp1, Dusp15, Dynlt1b, Eapp, Egr1, Eif1, Eif4ebp1, Eif4g3, Eif5al3-ps, Elp6, Erbb4, Fam20c, Fam234a, Fau, Ferry3, Fgf12, Flii, Fry, Fryl, Ftl1-ps1, Furin, Gamt, Glns-ps1,
GM10038, Gm10243, Gm11225, Gm11411, Gm13841, Gm14121, Gm15459, Gm15515, Gm15950, Gm16589, Gm18551, Gm19087, Gm21988, Gm3375, Gm37201, Gm5254, Gm5575, Gm5739, Gm5898, Gm6047, Gm6166, Gm6649, Gm6916, Gm6969, Gm7658,
Gm7887, Gm7984, Gm8210, Gnaz, Gphr, Grid1, Grik3, H2-T7, Hdac1-ps, Hemk1, Hk2, Hmga1b, Hmox1, Kcnh2, Kif3a, Klf13, Klf4, Klk9, Lgals3, LHFP, Limch1, Lrrc17, Lrrc8a, Mafb, Map1a,
Map1b, Mapk8ip1, Mb21d2, Mlf2, Mmachc, Mrps26, mt-Nd3, Mt1, Myrf, Nab2, Napepld, Nav2, Ncf2-rs, Ndufa12-ps, Ndufa5, Ndufb2, Ndufb4, Nfic, Nhsl1, Nit1, Nmb, Npffr1, Nupr1, Pabpc1, Palld,
Palm, Pcdhac2, Pdcd4, Pde10a, Pde6a, Pdgfa, Pdlim7, Pecam1, Per1, Per2, Pet100, Phkg1, Phlda1, Pigt, Pld3, Plekha2, Plekhg5, Plxna4, Polr2l, Ppihl, Ppp1r11, Prdm16, Ptpn18, Rbfox3, Rcan2,
Reep6, Rgs5, Rnasek, Rnaset2a, Zfp36, Rnps1-ps, RP23-296K6.1, Rpl28, Rpl35a-ps2, Rpl35a-ps3, Rpl35a-ps4, Rpl35a-ps6, Rpl37, Rpl39, Rplp2, Rps11-ps5, Rps2-ps10, Rps23, Rps27rt, Rps28, Runx1t1, Scfd2, Sdc4, Sgip1, Sh3kbp1,
Shank1, Shisa4, Sik1, Sipa1l2, Skap2, Slc16a6, Slc22a17, Slc30a10, Slc30a7, Slc30a9, Slc38a4, Slc39a1, Slx1b, Smap2, Smim3, Snf8, Snx3, Sox13, Spns2, Spock2, Spry2, Stox2, Sv2c, Sycp1, Syn3,
Synpo, Taok3, Tdg-ps, Tek, Timeless, Tmem181a, Tmem181b-ps, Tmem63b, Tmem87a, Tnfrsf12a, Tomm6, Tor1aip1, Trim6, Trim67, Trim8, Ttyh1, Tubb6, Tuft1, Tzmp1, Ubap2, Unc13d, Zan, Zbtb7a, Zfand3, Zfp385a

Down-regulated or lower (250):
Cpne1, Rad51ap1, Rcn2, Dek, Rps12, Suv39h2, Pak3, Cmah, Ccnb1, Jpt1, Top2a, G2e3, Bub1, 4833420G17Rik, Cdk1, Itm2a, Plagl1, Topbp1, Lbr, Gm14295, Pdgfd, Kcnk1, Atad2, H2az1, Gm14305,
Kpna2, Hsd17b11, Plppr5, Rgs16, Mzt1, Bzw2, Tubb3, Dhfr, Mad2l1, Tfrc, Slc16a1, Trim59, Nusap1, Tmem260, Atp11c, Pitpnm1, Zfp966, Cdc6, Dynlt1-ps1, Racgap1, Rorb, Rcbtb2, Hmgn2, Tox, Lpl,
Rrm2, Rps16-ps2, Arhgap19, Nlgn1, GM11518, Myb, Rhoj, Hmga1, Ccnf, Khdrbs3, Robo2, Cdca5, Neurod1, Sox11, Khdrbs2, Pbk, Cyb5b, GM21967, Man1a, Dapl1, D030056L22Rik, Rcc1, Gm13835, Api5, Cenpa,
Zik1, Dach1, Pole2, Bub1b, Nr2e1, Tmem267, Casp3, Smc4, Abca13, Aph1b, Gm14296, Dclk1, Zfp433, Usp1, Vsx2, Skp2, Aldh1a1, Pop1, Dpysl3, Pclaf, Cdca4, Hmmr, Tmpo, Syt1, Pcdh19,
Pin4-ps, Nnat, Nudt4, 2210418O10Rik, Hus1, Lrrc38, Ivd, Crhbp, Gm12918, Zfp422, Cip2a, Zfp125, Crot, Pcna, Hjurp, Mcm5, Pimreg, Ptn, Gm2026, Uhrf1, Shcbp1, Kdm8, Hells, Tagap1, Hmgb2,
Capza1, Sh3bgrl, Cntnap2, Dck, Aunip, Vmn2r7, Ptprt, Depdc1a, Rnf26, Gm10221, Rint1, Oxct1, Fzd5, Celf2, Sh3bgrl2, Ncapg2, Gm13237, Olfm1, Stil, Mis18a, Rpl29, Ahcy, Six6, Hmgb1, Arl6ip6,
Gm4366, Gm14308, Insm2, Gm2004, Aurkb, Glul, Mab21l2, Elovl2, Cftr, Aspm, Nedd1, Ccna2, Ncapg, Elavl2, Fez1, Sgo2a, Lrrc40, Tipin, Stard4, Moxd1, Ldhb, Rpl31-ps8, Lipo3, Ect2, Egfem1,
Wdhd1, Arhgef39, Kcnj3, Mybl1, Gm4631, Ndc80, Elavl3, Dll1, Pcdhgb2, Plekhb2, Lars2, Plxnc1, Rad51, Tdg, Lrrn2, Pwwp3b, Zic1, Cep76, Hsd17b7, Dtl, Gm9843, Rpsa-ps10, Cdh11, Fbxo5, Rdh10,
Acat2, Prim1, Rrm1, Ephb2, Trmt112-ps2, Kif11, Gap43, Ccne2, Tpx2, Lrrc4c, Sirpa, Kif2c, Haus2, Zfp944, Ercc6l, Fgf15, Ccdc85c, Cth, Cdc25c, Atoh7, Slc1a3, Plk4, Zfp367, Rfc4, Wee1,
Cdh20, Mis18bp1, Anln, Tmeff1, Col9a1, Orc6, Phf6, Ckap2, Sbk1, Cdc45, Lrrn1, Mcm7, Lin28b, Minar2, Gad2, Nkain1, Pold1, Cldn1, Mcm4, Hes6, Postn, Gm14017, Mns1, Spc25, Ccnd1
